Gene set: GSE224237 1 V 2 RESIQUIMOD MOUSE
Species: Mus musculus
Database: Enrichr library RummaGEO DrugPerturbations 2025
Study: GSE224237
Set type: genes differentially expressed after treatment with a drug or compound
Resource: https://rummageo.com/

Down-regulated or lower (5):
- Cimip2b (ciliary microtubule inner protein 2B)
- Got1l1 (glutamic-oxaloacetic transaminase 1-like 1)
- Mog (myelin oligodendrocyte glycoprotein)
- Trim75 (tripartite motif-containing 75)
- Ush1c (USH1 protein network component harmonin)
